Organism: Homo sapiens
Source: Enrichr library LINCS L1000 Chem Pert
Set type: genes differentially expressed after treatment with a drug or compound
Resource: https://clue.io/

Up-regulated or higher (38):
DSP INHBB PAX8 ADRB2 GBP1 IDO1 DEPTOR CXCL9 CCL4 PFN2 PLPP1 MYBPC1 RBKS TNFRSF11B MPPED2 PPA1 OBSL1 HACD1 ATP1B1 CEBPD PEG3 STC2 CX3CR1 KRT19 FKBP11
CCL5 PLOD2 ARHGAP29 CRYAB GADD45B TPD52L1 TGIF1 NCAM1 NFIB CA12 CAP2 S100A10 NRN1

Down-regulated or lower (32):
DSG2, RNASE1, EIF5, SCGB1A1, TIMP3, NT5E, MAP4K4, CLCA2, AKR1C3, MYB, AXL, AKR1C2, CEACAM5, EDNRA, NR2F2, MEIS2, CSTA, CEACAM6, SH3BGRL, CHST15, IGLL1, KYNU, SULF1, DNAJB1, DUSP5,
CASP10, SNAP25, IL1R2, PCLAF, TRIB2, DAB2, CCNB2

Gene set: LJP005 BT20 3H-dovitinib-1.11
